# NQO2

Organism: Homo sapiens
Source: Harmonizome dataset CM4AI KOLF21J CRISPRi Gene Perturbation Atlas
Set type: gene perturbation
Association: gene-gene perturbation associations by differential expression of gene A following perturbation of gene B
Measurement: gene expression by RNA-seq

NAD(P)H dehydrogenase, quinone 2. This gene encodes a member of the thioredoxin family of enzymes. It is a cytosolic and ubiquitously expressed flavoprotein that catalyzes the two-electron reduction of quinone substrates and uses dihydronicotinamide riboside as a reducing coenzyme. Mutations in this gene have been associated with neurodegenerative diseases and several cancers. Alternative splicing results in multiple transcript variants. [provided by RefSeq, Mar 2014] (NCBI Entrez Gene Database, 4835)

Increased expression (225):
PCDHA7, RTBDN, LBP, NHLH1, WNT16, HTR3E, ITIH6, FGFBP1, HSPA1L, RAD51AP2, PTPRQ, C6orf118, GPR55, NUTM2D, LIX1, PRB1, AVPR1B, EIF4B, GSG1, ADAP1, TMEM233, CRH, SEPTIN12, OIT3, CPLX4,
GLYAT, SOX14, GLUD2, TBATA, B3GNT6, HTR5A, SPATA31A6, ATOH8, HHEX, ATOH7, ARHGAP36, GOT1L1, CDK5RAP2, ENAM, SLC25A41, TRPV6, CXCL1, GPR22, MS4A15, CD68, SLC30A2, XCL1, CEP295NL, F2, ADAT3,
OLIG1, OR5V1, PAX5, HBA1, CSH2, SSTR3, MUC20, SLC16A13, WDR38, OR9H1, HTD2, ARX, GBP6, RAX2, MYH6, SPRR2A, APOBEC3A, TMPRSS6, IQCF3, PLAAT2, CLXN, CIMIP2B, LY6S, TBC1D3I, NHERF4,
CLEC20A, ARMH2, ODAPH, CALHM5, MAB21L4, PAPOLB, MIOX, TFEC, IL6, SCRT2, SCRT1, UROC1, SLC22A25, CKM, OR8D4, ZSWIM2, PDE1B, EXOC3L1, GATA2, CLEC6A, NPIPB7, GPR83, FRK, C9, SAA1,
CSN2, FOXI2, TUBA3E, LVRN, CARNS1, PCDHGB5, ATP6V0A4, CCDC154, KCNK9, RSAD2, DNAH12, CST4, TPSB2, CLEC4D, TP53AIP1, GP1BB, SUN3, PDCD1, SCGB1A1, CIDEC, CEACAM16, CLPS, ESAM, HS3ST6, FBXO39,
DIAPH1, DRD3, BAHCC1, LHX2, SH2D1A, ERVV-1, IL21, LAMB3, SMPD1, DRC1, SLC17A1, PDK4, CRHBP, TSPYL6, VWA3A, ISL1, IL1B, CHI3L2, ZNF596, ASTL, CWH43, UTS2B, CFAP61, PHOX2A, TEX35,
ASCL2, PPP1R3A, DNAH8, RP1, CLN8, HOXD11, DAW1, TMEM52B, FXYD3, GRM6, SOST, CYP4B1, PRSS21, TPRX1, TLDC2, KANSL2, EPHB3, GREM1, MMP1, CHRM4, RNF224, ACTR3C, VCAM1, ADGRF5, AGBL4,
CENPM, ICAM1, TSNAXIP1, ADRA1A, SSX2IP, ZFP3, ACVR1, ESYT3, CIZ1, NAA16, CDK8, CREB3L4, ZHX3, PGGHG, MANF, IFFO1, NCBP2AS2, RNASEL, FAM78B, CCDC200, TSGA10, ACSBG1, CEP72, ABCC10, TNIK,
RHPN1, SLC75A1, TASP1, HENMT1, DOCK10, CIBAR1, COG6, GAS7, TSPAN9, THEM4, ARMCX5, LARP4, FANCC, CATSPER4, HSD17B2, DNAH5, AHDC1, EXOSC5, TNKS, NCBP1, MAP7D1, GJC1, MFAP3, LANCL2, ZNF506

Decreased expression (125):
GDPD5 IFI6 TRIM47 CIITA SACK1A ADGRB1 PLEKHG7 PARVB PTH1R MAP3K3 HDHD2 ABCC9 IRX4 ODAD1 AZU1 SLC28A1 SPRING1 NUTM2E TMPRSS7 LTB4R2 ETV7 CD5 OR1F1 MBLAC1 BMP8A
SAMD14 LGALS7B SHCBP1L DTX3L ZBED11 NQO2 POLR2E FIMP1 MARCHF10 SYT5 CSF1R HSD11B1 CBX8 MRAP CFAP157 COX6A2 CTCF CDK20 CFAP126 CER1 SLC49A3 NKX6-2 SHISAL2A CEACAM19 CARMIL3
KCNA1 GARIN6 ZNF703 GPR68 MAMDC4 CFAP119 NAALADL1 CLNS1A BTN3A2 APOLD1 EYA2 ANKRD29 C1QTNF12 ACP3 CACNA2D4 CD38 TMEM150C SEMA5B CCDC121 ARL11 OPLAH TWIST2 COBLL1 FAM43A CPN1
MAT1A SSBP4 BARX1 DHX29 PPM1G TRIR RB1CC1 ASXL2 IGLON5 ZNF230 ADAM22 UQCR10 ARHGEF1 TAF10 PAK1 ATG16L2 CDK3 MACIR TGOLN2 ADPGK ARHGEF26 KDM4C C1D CEND1 BRF1
CCND1 KAT2B ZBTB4 AOPEP BAZ1A ANO4 RPA1 ORAI3 HARBI1 MACROH2A1 SLIT3 PRUNE2 ZC4H2 SNX8 CDC123 ANKRD36 SSR4 PROSER2 UFM1 MXD4 CSTF1 STRN4 C1orf159 SLCO2A1 SLC67A1
